# CPC004 HCC515 24H-norgestimate-10.0

Organism: Homo sapiens
Source: Enrichr library LINCS L1000 Chem Pert
Set type: genes differentially expressed after treatment with a drug or compound
Resource: https://clue.io/

Up-regulated or higher (108):
ABHD6, ALG12, ANXA2P1, ANXA2P2, AOX1, ARIH1, ATP6V0C, BAG3, BAIAP2, BCL7C, C2CD5, CCDC30, CCKAR, CCND2, CDC14B, CEP76, CPD, CPSF4, CRBN, CREB1, CTNNAL1, CYP1A2, DBI, DIPK1A, DLD,
DMWD, DNMT1, EI24, F3, FCHO1, GABPB1, GNAI1, H2BC4, HUNK, IDS, IDUA, IGFALS, IGHM, IKZF1, IL6ST, INTS9, IPO7, IQGAP1, ITGA2, ITGA4, ITGB1BP1, ITPR1, KLHL9, KNG1, KRT31,
LGALS8, LGI1, LOXL2, LSM12, LSM14A, MAN2B1, MAPK1IP1L, MARS1, MCOLN1, MRM2, MRPL40, MYCBP2, NCR1, NCR3, NEU2, NPR2, NPRL3, NRXN2, NSDHL, ORC1, OSBPL7, PAN2, PAX8, PCBD1, PDIA5,
PEBP1, PGAM1, PHC1, PIN1P1, PNP, POLR2I, POU4F2, PPP1R14B, PRKG1, PRKX, PRPF18, PTPRC, RB1, SFRP1, SMC4, SOS2, SYT1, SYT11, TAF1A, TALDO1, TANC2, TBC1D1, TCF12, TCP11L1, TCTN1,
TGFB3, TJAP1, TXNRD1, UBR7, WASHC3, XPNPEP1, YME1L1, ZBTB24

Down-regulated or lower (64):
- ABHD5 (abhydrolase domain containing 5, lysophosphatidic acid acyltransferase)
- ACSBG1 (acyl-CoA synthetase bubblegum family member 1)
- ADAMTS2 (ADAM metallopeptidase with thrombospondin type 1 motif 2)
- ADCK2 (aarF domain containing kinase 2)
- AKR1C1 (aldo-keto reductase family 1 member C1)
- AP1M2 (adaptor related protein complex 1 subunit mu 2)
- APOOL (apolipoprotein O like)
- ARFRP1 (ARF related protein 1)
- ARL3 (ARF like GTPase 3)
- AURKA (aurora kinase A)
- AVEN (apoptosis and caspase activation inhibitor)
- BABAM2 (BRISC and BRCA1 A complex member 2)
- BLNK (B cell linker)
- BLOC1S1 (biogenesis of lysosomal organelles complex 1 subunit 1)
- CAPRIN2 (caprin family member 2)
- CBLB (Cbl proto-oncogene B)
- CCDC33 (coiled-coil domain containing 33)
- CCHCR1 (coiled-coil alpha-helical rod protein 1)
- CDH2 (cadherin 2)
- CDKN1C (cyclin dependent kinase inhibitor 1C)
- CMAS (cytidine monophosphate N-acetylneuraminic acid synthetase)
- COMT (catechol-O-methyltransferase)
- CORO1A (coronin 1A)
- CPNE6 (copine 6)
- CREB3L1 (cAMP responsive element binding protein 3 like 1)
- DAO (D-amino acid oxidase)
- DDX49 (DEAD-box helicase 49)
- DDX60 (DExD/H-box helicase 60)
- DIDO1 (death inducer-obliterator 1)
- DKC1 (dyskerin pseudouridine synthase 1)
- DNASE1L1 (deoxyribonuclease 1 like 1)
- DPYD (dihydropyrimidine dehydrogenase)
- DRD1 (dopamine receptor D1)
- EHD1 (EH domain containing 1)
- ESRP2 (epithelial splicing regulatory protein 2)
- ESS2 (ess-2 spliceosome associated protein)
- FAM120A (family with sequence similarity 120 member A)
- FGFR2 (fibroblast growth factor receptor 2)
- FNDC4 (fibronectin type III domain containing 4)
- FOS (Fos proto-oncogene, AP-1 transcription factor subunit)
- GDI2 (GDP dissociation inhibitor 2)
- GREM2 (gremlin 2, DAN family BMP antagonist)
- GTPBP4 (GTP binding protein 4)
- HAT1 (histone acetyltransferase 1)
- HCN2 (hyperpolarization activated cyclic nucleotide gated potassium and sodium channel 2)
- HESX1 (HESX homeobox 1)
- HLF (HLF transcription factor, PAR bZIP family member)
- IDH2 (isocitrate dehydrogenase (NADP(+)) 2)
- MTNAP1 (mitochondrial nucleoid associated protein 1)
- PODNL1 (podocan like 1)
- PPIG (peptidylprolyl isomerase G)
- PPP1R17 (protein phosphatase 1 regulatory subunit 17)
- PRKD2 (protein kinase D2)
- RASGRF1 (Ras protein specific guanine nucleotide releasing factor 1)
- RFNG (RFNG O-fucosylpeptide 3-beta-N-acetylglucosaminyltransferase)
- RHOV (ras homolog family member V)
- SPR (sepiapterin reductase)
- TATDN2 (TatD DNase domain containing 2)
- TMEM267 (transmembrane protein 267)
- TNFRSF4 (TNF receptor superfamily member 4)
- WDR83OS (WD repeat domain 83 opposite strand)
- XPNPEP3 (X-prolyl aminopeptidase 3)
- YJU2 (YJU2 splicing factor homolog)
- ZNF91 (zinc finger protein 91)
